HPGDS
Homo sapiens, Harmonizome dataset LINCS L1000 CMAP CRISPR Knockout Consensus Signatures

hematopoietic prostaglandin D synthase. Prostaglandin-D synthase is a sigma class glutathione-S-transferase family member. The enzyme catalyzes the conversion of PGH2 to PGD2 and plays a role in the production of prostanoids in the immune system and mast cells. The presence of this enzyme can be used to identify the differentiation stage of human megakaryocytes. [provided by RefSeq, Jul 2008] (NCBI Entrez Gene Database, 27306)

Link: https://ncbi.nlm.nih.gov/gene/27306
Set type: gene perturbation
Association: gene-gene associations by differential expression of gene A following perturbation of gene B
Measurement: gene expression by L1000 assay

Increased expression (248):
AQP3, NIBAN1, GPRC5A, TACSTD2, MAL, CAMK2N1, S100A8, RB1, LTF, S100A7, EEF1A2, RGCC, GATM, S100A9, SERPINB2, KRT13, PRAME, SLC6A8, PODXL, PTGER4, YBX3, DEFB1, ALDOB, PCOLCE2, CSRP2,
RRAGD, SLC47A1, FOSL2, PCK2, XIC, ATF3, SLC3A1, ISG20, NEBL, MCOLN1, H2AC6, STC1, KRT5, EGR1, JCHAIN, ZNF185, SERPINB8, PLCB1, KRT6A, ARPP19, IGFBP2, HTATIP2, S100A2, CH25H, SERPINB6,
HSPA2, ANK2, TMEM176B, TGM2, MAOB, ALDH1A3, SLC39A8, NELL1, CD9, PRSS8, PDZK1, KL, PDZK1IP1, ACP3, ALOX5AP, IL1B, H2BC5, PALLD, KRT15, SERPINB4, NRCAM, H1-2, KLK11, C1orf115, CRISP3,
ZIC1, CMAHP, MAGEA1, MAGEA3, COL4A5, IGFBP5, BIN1, COL14A1, IL33R, GALNT14, FBLN5, PFKP, CD96, NVL, CCP110, IGLL1, GYPC, PLA1A, TBC1D31, ECM1, PLAT, ALCAM, SGK1, SPARCL1, ASNS,
ENO2, SOBP, AOX1, NFATC3, FMO1, PMAIP1, CSTA, ALDH1A2, RRAD, H2AC8, VLDLR, RCBTB2, DEPTOR, PCSK1N, CLDN10, RHCG, NOX4, IFI27, TSPAN12, BBOX1, NR2F2, DNAJB9, PPP1R3C, PSAP, SPRR2B,
PLTP, TCF21, CA2, TSC22D1, NR2F1, RHOB, DENND1B, DDIT4, SIX2, FOLR1, CRNN, ADPRM, CD44, ARG2, BHMT2, SERPINI1, CAPN3, CADM1, CXCL14, NDRG1, GPM6B, CRYBG1, GABRP, CCN3, IL6,
BIRC3, NSDHL, MLLT11, PIP4K2A, TUBB2A, NR4A3, PLEKHA5, FXYD2, GPX3, GOT1, GADD45A, SLC12A1, TNNC1, MYO5A, MALL, DEPP1, HSPB1, SLC16A6, CD55, STOM, MXI1, GPR65, SERPINB3, EDN3, BCAT1,
DPYS, LAMP3, PRSS21, CD93, GPM6A, TSPAN1, CCL17, LIMCH1, NKX2-1, ZNF277, SERPINA5, FCER1A, SLCO2A1, GEM, SGCB, SELE, PTPRO, GBA3, SLC17A3, ENPEP, ADM, LYPD3, FABP6, HOXB6, KCNJ15,
AQP1, SOAT1, TFAP2C, FRMD4B, CRABP2, EMP1, GPNMB, CRYAB, ADAMTS1, GREM1, CYBRD1, P4HA2, ALDH8A1, EHF, KLK13, ECPAS, HLA-DQA1, CLCA2, TBC1D8, ZNF331, ARHGEF3, CREM, TRIB2, PPL, CDKN1A,
GPI, KLHL41, BEX4, TPD52, DES, SH3BGR, ABCG1, BABAM2, DACH1, SPOCK1, PI3, H2BC9, EMX2, CDC42EP3, MAGEB2, MAGEA12, AKAP12, BAMBI, PRUNE2, SLC22A4, VWF, LPAR6, TTN

Decreased expression (250):
PCNA TLCD3A SIRT3 GPX2 SPINK1 CDCA4 MMP9 IKZF1 ENPP1 CLCA1 ATP8B1 ZNF721 STK10 PLS3 DNAJA3 ZNF160 HSD17B2 PRR7 TRIM22 SFTPB BMP2 CHI3L1 HAL MARCKS HAUS2
CTNNB1 HNRNPL TNS3 TYMS CDH17 ZBTB20 COL11A1 TFF3 RELB PTGER3 SLBP LOX CBX5 CRLF1 ACSL5 PRR11 PLXNC1 FBXW12 RPS4Y1 EML3 DIP2A SPINK4 MICAL2 PIGG PHACTR2
FERMT1 IFITM1 MINDY1 PDGFD CKS2 ADAMDEC1 TAOK1 GYG2 TIMM22 IARS2 GSAP NOTCH2NLA PRDX4 CTSK SNX5 TSPO XYLT1 FCGBP PTGDR ASCL1 SFTPA2 NID2 NOX1 GTF2H3 ALDH2
GINS1 ANKRD11 SLC75A1 SLC17A7 ID2 ZNF91 MMP1 CYP2B6 COMP IRX5 SLC26A2 PXDN PLOD2 DTX4 PLCXD1 GOLGA8A FST TENM4 HNRNPH1 DLX5 VAMP1 FUT8 CCDC92 HELLS RUFY3
CD320 MTCL1 CEMIP IL17RB RBBP7 OAS3 F2RL1 DSC1 DHFR CSF2RB SELENOP TMT1A GINS2 F3 SKP2 IKBKE CLC H2AX STEAP1 DYNC1LI2 TRIM44 PDPK1 SCAND1 ATP10B SLC30A1
SULF1 ADD3 MUC2 DNAJB14 PIGZ NPM3 LYZ IFI6 LRRC15 TG NFKBIE PLK1 WDTC1 SNAI2 COL10A1 CTSZ ID1 MAP2K7 LARS1 DAPK1 CNOT7 HAPLN1 PLCD1 MGAT4B HEPH
PPARG ARAP1 MB PGLS TMBIM4 TENT5A PTGIS ACD ARHGAP32 CLIP3 SERPINA6 THYN1 LRP8 MUC4 PPP1R13B TIMP4 PSMD2 ATP13A2 EREG DDX21 RNF128 CYBA PLIN1 PRDX2 XAF1
NAB1 DDX3Y GRP SUCLG2 DTYMK SLC12A2 AHR PEG3 TSPAN5 SERPINA7 HMGB1 SMAD7 CLINT1 HNRNPR EPS8L3 ADGRE1 SPON1 ACAT2 POLR1B DUT DHX15 NXT1 ZMYND8 RCN2 SRSF6
CDC45 RAP2B TNFAIP6 OMD PTP4A2 HHEX VILL POSTN SPTBN1 BRD2 TENT4A COL8A1 TMEM106C CROCCP2 HNRNPA2B1 ILK CXCL10 CALCA IGHMBP2 EIF5A HNRNPA3 OLFML2B RBBP4 SLC25A13 NFATC1
CPE CBX3 NFAT5 TSPAN8 ELP1 RBFA TNFRSF25 PNN ZG16 AKR1C1 CTIF TGFBI ABHD3 CNTNAP2 NDUFV2 MAEA SLC35E2B NMNAT2 TARDBP SRSF10 PODNL1 ZNF611 FUCA1 GALNT1 NUDT11
